CPC015 HT29 6H-cgk 733-10.0
Homo sapiens, Enrichr library LINCS L1000 Chem Pert

Set type: genes differentially expressed after treatment with a drug or compound
Resource: https://clue.io/

Up-regulated or higher (83):
UBE2C, LAP3, EPOR, CHD1L, SYNGR3, HNF4G, CASP5, JPT2, GRID2, CCL25, KCNQ2, ATP2B1, DRD2, ACTG1, BTBD2, RRP8, CDHR1, C2CD5, CCR9, DTL, UBQLN2, NRP2, NOS3, CDH3, WDR83OS,
ADM, AK2, DNAH9, TRIM13, ZNHIT3, OR2B2, SNCA, JUN, EMX1, VWA7, STX1A, ANP32A, FAM149B1, FOXRED2, GATA4, GLP2R, MAIP1, ADH5, COL8A2, PGAM1, CYP2W1, BAHCC1, TAF4, OXA1L, ESR1,
ECD, AP2S1, CEP76, COQ8B, MNAT1, IL22RA1, B9D2, C5, ADCY2, ERLIN1, IGFBP1, ATP11A, TCERG1, HSD17B11, CPA4, NALF1, DCAF10, RBM15B, CPD, ASRGL1, POLE2, FAM184A, CCNC, APOE, DYNC2LI1,
CHML, GYS1, FBXL12, ATP8A1, COQ8A, SLC27A3, FADS1, CACNG5

Down-regulated or lower (39):
- CRISP3 (cysteine rich secretory protein 3)
- RPL39L (ribosomal protein L39 like)
- FAT1 (FAT atypical cadherin 1)
- EED (embryonic ectoderm development)
- ADRA1A (adrenoceptor alpha 1A)
- ATG12 (autophagy related 12)
- IL16 (interleukin 16)
- NRXN2 (neurexin 2)
- PNLIPRP2 (pancreatic lipase related protein 2 (gene/pseudogene))
- CIZ1 (CDKN1A interacting zinc finger protein 1)
- PLCB3 (phospholipase C beta 3)
- CRK (CRK proto-oncogene, adaptor protein)
- CD320 (CD320 molecule)
- ANAPC5 (anaphase promoting complex subunit 5)
- HCG4B (HLA complex group 4B)
- CFAP68 (cilia and flagella associated protein 68)
- CD84 (CD84 molecule)
- COPB2 (coat protein complex I subunit beta 2)
- EGFR (epidermal growth factor receptor)
- VIPAS39 (VPS33B interacting protein, apical-basolateral polarity regulator, spe-39 homolog)
- PLEKHH3 (pleckstrin homology, MyTH4 and FERM domain containing H3)
- CTNNA1 (catenin alpha 1)
- LOX (lysyl oxidase)
- OTOF (otoferlin)
- ADAP1 (ArfGAP with dual PH domains 1)
- SERPINA6 (serpin family A member 6)
- ITCH (itchy E3 ubiquitin protein ligase)
- MACF1 (microtubule actin crosslinking factor 1)
- MRPL15 (mitochondrial ribosomal protein L15)
- HTR5A (5-hydroxytryptamine receptor 5A)
- OXCT1 (3-oxoacid CoA-transferase 1)
- CYP1A1 (cytochrome P450 family 1 subfamily A member 1)
- CYLD (CYLD lysine 63 deubiquitinase)
- HSPA13 (heat shock protein family A (Hsp70) member 13)
- DERA (deoxyribose-phosphate aldolase)
- FERMT2 (FERM domain containing kindlin 2)
- CUL4B (cullin 4B)
- KCNK7 (potassium two pore domain channel subfamily K member 7)
- PWP1 (PWP1 homolog, endonuclein)
